Fail Reduced Pparg Tgfβ-Smad GSE153120 1
Mus musculus, Enrichr library RNAseq Automatic GEO Signatures Mouse

Study: GSE153120
Set type: genes differentially expressed between conditions of a GEO RNA-seq study

Up-regulated or higher (250):
0610030E20Rik, 2010106E10Rik, Aacs, Abi3bp, Acacb, Acadsb, Aco1, Acot2, Acsm3, Acvr1c, Adgrg2, Adrb3, Agt, Alad, Aldh2, Aldh6a1, Aldh7a1, Angpt1, Aph1a, Apoe, Ar, Por, Arl4a, Arrdc3, Arsb,
Art3, Asb13, Asns, Atp11b, Atp11c, Bag4, BC035947, Bcat2, Bckdha, Bclaf1, Bhlhb9, Birc2, Blcap, Bmper, C1ra, C2, Cadps2, Cbx6, Cd14, Cdkn1b, Cenpv, Ces1d, Ces1f, Cfd, Chdh,
Chst1, Cirbp, Cited2, Cldn22, Cmtm4, Cmtm6, Cp, Csad, Scp2, Ctdsp2, Ctsc, Ctso, Cyp1b1, Cyp2e1, Cyp2f2, Dbt, Dcn, Ddx19b, Dennd11, Dennd2d, Dixdc1, Dkc1, Dnah3, Drap1, Ebf2, Echdc2,
Echdc3, Echs1, Ednra, Enpp2, Ephx2, Etfbkmt, F3, Fads1, Fam13a, Fbxo31, Fbxo45, Fcgrt, Fgf10, Fign, Fmo1, Fmo5, Gas6, Gfod2, Gjc1, GM9747, Gmcl1, Gpam, Gpat3, Gpat4, Gpd2,
Gpld1, Gpt2, Gpx1, Gpx3, Grcc10, Grem2, Gsn, Gsta3, Gstt2, Gstt3, Gulp1, Gys1, Gzf1, Hcar1, Hexim1, Hipk3, Hoxa7, Hpgd, Hsd17b8, Htra4, Idh3b, Ids, Ift122, Igfbp7, Irs1,
Ivd, Khk, Klhl2, Ldaf1, Lrig3, Lrp12, Lrrc61, Man2a2, Maob, Marcks, Mcat, Mccc1, Mccc2, Met, Micall1, Mims2, Mogat1, Mturn, Mtus1, Mycl, Nabp1, Ndrg1, Net1, Nfia, Nme3,
Nmnat3, Nr1d1, Nr2f1, Nr2f2, Nxpe5, Or5m3b, Osbpl1a, Pacsin3, Pard6g, Pccb, Pcdhgc3, Pde1a, Pde3b, Pdpr, Phkg1, Phpt1, Phyh, Pik3r1, Pkdcc, Plpp2, Plpp6, Podn, Podxl2, Ppa2, Ppm1k,
Ppp4r4, Prodh, Prtn3, Pygb, Pygo1, Rad21, Rchy1, Retn, Rgs2, Rhbdl1, Rhobtb1, Rnf144b, Rrs1, S100a1, Scara5, Scn7a, Scp2-ps2, Sdf4, Sdha, Sema5a, Septin6, Serpine2, Sfxn1, Sgpl1, Sgpp1,
Sik2, Slc12a2, Slc1a3, Slc20a2, Slc22a23, Slc25a23, Slc2a3, Slc35e4, Slc43a1, Slc44a4, Slc4a4, Slc5a6, Slco2b1, Smim10l2a, Smoc1, Sox6, Sqor, Srpx, St3gal4, St6galnac5, Steap2, Suclg2, Syt14, Tacc1, Tceanc,
Tcf7l2, Tent5a, Tfpi, Tgfbr3, Thbd, Thra, Tm7sf3, Tmem134, Tmt1a, Trf, Tspan5, Tst, Txnip, Ube2e3, Uck1, Vgll4, Zbtb5, Zbtb6, Zfand6, Zfp503, Zfp703, Znrf2, Zrsr2-ps1, Zyg11a

Down-regulated or lower (250):
Acta2 Actn1 Adam22 Adap1 Adarb1 Ak1 Aldh3b1 Anxa1 Arhgap23 Arhgef17 Arhgef3 Arhgef37 Atad2 Atp6v0a1 Atp8b1 Bmp3 Bpifb6 Btg2 C130074G19Rik Capn1 Ccdc88c Ccl9 Cd44 Cd74 Cdca7l
Cdkn1a Cdr2 Cela1 Cercam Cldn15 Col12a1 Col16a1 Col1a1 Col6a1 Col6a2 Crip1 Crip2 Cryab Ctss Cyb561 Cyb5r3 Cybb Cyfip2 Cyria Cystm1 Dcbld2 Dclk1 Des Dnajb13 Dock5
Dock8 Eda2r Lbp Eno1 Nbl1 Ephb2 Ephx1 Fabp5 Fads3 Fam114a1 Fam20c Fbln2 Fgf1 Fgf13 Frmd4a Fstl1 Gask1b Gcnt2 Ggta1 Gm5627 Gm7694 Golga7b Gpc1 Gpd1 Gprc5b
Gprin3 Grap Grid1 Gsdme Gstm1 Gtse1 H2-Aa H2-Ab1 H2-Eb1 Hdac9 Hephl1 Hfe Hmox1 Hspb1 Hspb7 Hspg2 Htra3 Ighm Irf8 Islr Itga6 Itgax Itgb2 Itpk1 Jpt2
Kcnb1 Kcnh2 Kcnk3 Kif21b Lacc1 Large1 Lctl Lep Lgals3 Lox Loxl4 Lrrc3 Lrrfip1 Ltc4s Lyn Lynx1 Lyz2 Magi1 Malt1 Map1a Map6 Mapkapk3 Matn2 Medag Mest
Metrnl Mfge8 Mgmt Mogat2 Mrc1 Mrc2 Mtarc1 Mustn1 Myh15 Myo10 Nceh1 Nedd4l Ninj1 Nkd1 Ear2 Tec Olfml3 Optn Orm1 P2ry2 Pakap Palld Pam Paqr9 Pcbd1
Pcdh1 Pcolce2 Pde2a Pde7a Pde7b Pdgfrb Pea15a Peg10 Pfkfb4 Plekha7 Plin2 Plod1 Postn Ppm1h Prcp Prelp Prex2 Prkch Prss23 Prune2 Ptchd4 Ptger3 Ptgfrn Ptpn3 Ptprc
Ptprj Rap1gap2 Rasl12 Rassf3 Rbm28 Ret Rflnb Rhoc Ric3 Rtn2 S100a6 Sack1a Scd2 Sdc1 Sdsl Septin11 Septin8 Septin9 Serpinf1 Serping1 Serpinh1 Sfrp5 Sh3bgrl2 Sh3kbp1 Sh3pxd2b
Sh3tc2 Slc15a3 Slc25a10 Slc2a10 Slc41a2 Slc49a3 Soat1 Sorl1 Specc1 Srpx2 St14 Stambpl1 Stim2 Stk10 Stmn1 Svep1 Sycp3 Synpo2 Syp Tagln2 Tekt1 Polk Tgfbi Timp3 Tinagl1
Tjp2 Tm4sf19 Tmeff2 Tmem132a Tmem182 Tmsb4x Tnfrsf12a Tnfrsf21 Tns3 Tpd52 Tpi1 Tril Trp53inp2 Tsc22d2 Tspan15 Tspan18 Tuba1a Tubb2a Ubtd1 Unc119 Vav3 Vgll3 Vldlr Zfp423 Zfyve28
